imatinib homo sapiens gpl96 gds3044 chdir (part 1 of 2)
Homo sapiens, Enrichr library Drug Perturbations from GEO 2014

Study: GDS3044
Set type: genes differentially expressed after treatment with a drug or compound
Resource: http://www.ncbi.nlm.nih.gov/geo/

Up-regulated or higher (4148):
RAD51, C1RL, SYT1, CNGB1, ANKFY1, REV3L, VRK2, 217256_X_AT, X75940, CHST3, MAP4, CLN3, CORO1C, LGR4, AMBRA1, KCTD12, PYY, SAMD4A, CCDC93, AGTR2, CPSF6, GCLC, OR7A5, SLC46A3, TMEM39B,
PMPCB, LOC100506963, ACAN, OSR2, CCNI, SETD1B, BC002811, SLC36A1, DZIP3, PARP12, DENND10, ZNF430, TGM3, EIF2D, RAB33A, RNF38, AI653960, MVP, TLK1, RETREG2, AQP1, MAMLD1, MGAT3, DMWD, CSF1R,
KANK2, MOB1A, BNIP3, TRPC5, CCDC30, MZF1, GDI2, DHRS7, TRIP4, EXOC7, LAMC2, HIF1A, AGER, CADM3, PICALM, STAU1, RNFT2, NUP133, ACTR10, OR1G1, ATOSB, MYL1, NTRK3, AL080233, SHOX2,
DALRD3, LGALS3, DIDO1, NOVA1, NM_024735, GALNT12, ATP5F1C, NEU3, ADORA2B, ARMH3, APLP2, MMP24, CACNA2D2, AL050043, ETFB, CNOT1, TCF3, ZNF84, ARHGEF5, ZSCAN32, ALOX12, FRAT2, FAM182B, BCL2L14, SPAM1,
AP2B1, HBE1, NFATC2IP, FBXO21, WASHC5, YME1L1, FCHSD2, TMOD1, ST3GAL2, CYP1B1, IL17RA, BTF3, TRIM29, MCC, ANGEL2, DNAJC9, CSTF2T, TBC1D12, GRIK5, 217580_X_AT, IFT25, CDC34, EGFL8, CHRNA4, UPF3A,
220916_AT, PKD2, SLIT2, PSMD10, 216374_AT, PIGZ, PRKCA, RGS4, ITGB1BP2, REPIN1, APPBP2, DCLRE1A, IGHV3-48, KAT6A, ANAPC2, ITGA6, ATP5MC2P1, SGMS1, HGD, REX1BD, LOC100287275, DPY30, TNS3, ZNF484, MROH7,
OVOL2, EPHX1, ATP6AP2, SERPINA3, CRHR1, FOXI1, TTLL3, SMARCA2, SLC6A12, UBE3C, AKR1C4, BAIAP2, SERPINA1, LILRA5, DMPK, SLC22A5, L3MBTL1, RSRP1, LEPROT, PIGG, H2AC14, SRPK3, PUM1, UBR5, ARNT,
PPP1R16B, ID2, ASF1A, ARSL, UAP1L1, GABRR2, HSDL2, PTGS1, ANXA2P2, MAP4K1, ABHD8, MLF1, TSC22D1, STAG2, PPA2, U03115, KIR2DS1, COL13A1, GATAD1, MTNR1A, PSPN, AF047245, SOX21, METAP1, CDC42,
SQLE, CYP11B1, SRR, CDON, LUC7L2, GMDS, PPP1R13B, PALM, TTC22, TMBIM1, GTPBP8, MLLT3, SERTAD3, DPM3, IFT52, MRC2, PI4KA, S100A10, GCC2, RDH16, MOK, RAB13, SLC25A30, CNN1, GJA9,
RASSF8, HLA-DQB1, TBC1D2, CD46, LOC100510292, SULT1A1, CXXC1, 209353_S_AT, CTR9, YPEL1, TUT4, TMEM183A, TTLL12, ATP6V0A1, FOXO3B, LMOD1, AMHR2, ATP2B4, PPP1R37, MEF2B, CBARP, QPRT, TMEM50B, SUZ12, GMEB1,
SOS2, P4HA2, ASIC3, COIL, ITGB4, UBA7, CFHR4, SLC27A2, KDM7A, SMAD6, TRAFD1, PLAGL1, OLFM1, GPRC5D, TAGLN3, PPFIBP2, PHF2, FLNC, DENND1B, SDC4, ANKRD46, ADAM3A, VEZF1, ANP32B, APPL1,
TAL1, SLC6A2, LDLRAD4, EPHB2, RBMS1, TRIM62, LOC389906, TAF7, MYLIP, DNPH1, PLA2G15, PLA2G12A, CDH13, ASAH1, PEX7, FGR, PZP, NCOA2, IRX4, BCL2L11, SGCG, SHANK2, TMEM59, PIGK, 220969_S_AT,
CREBL2, ATG4B, SHANK1, DNASE1L1, AK022038, PACS2, UIMC1, RNASE2CP, 220837_AT, ARB2A, PKNOX2, HOXB8, AF052103, BG281679, SMAD2, AJ275371, PHF20L1, COQ9, MAP3K2, B3GALT5, MAFG, NBPF10, CYP3A7, MLPH, PLA2G7,
KLF11, NPFF, RNF115, MAPK8IP1, TMEM131L, CEP350, NCOA1, CNOT9, PPM1F, GOLGA8A, CRYBB2, ETV3, BBS9, ELP4, CLEC3B, RBM10, SULT1E1, LOC100506162, SNX19, BCL2L13, TP53TG3B, CHST7, SYNPO, ATP6V1A, NPY2R,
MASP1, ACSBG1, EIF5, SCNN1B, CFD, SENP3, DVL3, CUL5, AK022102, EP400, SLC5A5, RALBP1, CIB2, 222338_X_AT, AP3B2, SRP14, SPTLC2, KCNQ3, TENT5C, LPXN, PNN, TNKS, GLP1R, PITX1, GAA,
GSTM3, PARP16, RBFOX2, GDE1, MTMR12, HACL2, USP9X, MAPK9, EFR3A, SCNN1A, SPAST, LOC644450, RAPGEFL1, TSSK2, TXNDC9, CCDC82, DNMT3A, NELFE, MAGED4, DGCR5, FAM50A, HRC, KCNMA1, AI097640, TIMP2,
SASH1, TAB2, IRF9, HBG2, PTER, DHRS3, BAD, MX2, N4BP1, AFF4, TP53I11, RIPOR1, ATP6V1B2, ADTRP, DNASE2, TAGLN, PRORP, MRPS33, TBC1D1, RTF2, ULK1, LIMCH1, AL133075, SEL1L, ZDHHC3,
RIMS3, KLHL22, ASRGL1, ATP6V1F, SAR1A, ACSF2, ODF1, TBC1D13, GUSBP11, GPR135, SYN1, ADAM19, TREM2, GANAB, DTL, CD83, MAPK3, C11orf71, BE858194, UBE2I, GOLGB1, ATP6AP1, IRF1, CPQ, HNRNPH1,
INTS6, KLHL21, ATP6V0E1, TBC1D3H, PDXK, SLC35A1, ZNF148, IL7R, ATP5PD, KIR2DL1, NLRP1, APOBEC3G, ILK, ZNF208, ATP2A1, CSPG5, IGBP1, RETREG3, GAST, SLC16A6, DNAJB2, ORAI3, STIM1, GNAO1, CHST12,
BTN3A2, ZNF154, COL4A3, EHBP1L1, HDHD3, NXPH3, AL049278, APBA2, ZCCHC24, PMEL, PALM2AKAP2, PLPP1, TIA1, ERN2, TSPY1, MCCC1, FANCI, SMCP, TRAF3IP2, AP2M1, PSG3, SARDH, RGPD6, ITGAV, YLPM1,
MSH2, PCBP2, CRAT, OVOL3, SUCLA2, CSN2, ATP11B, CADPS2, RNF187, STX12, BIN1, SLC22A4, BICC1, MAN1B1, ENOX2, RAPGEF5, HIRA, 221183_AT, PLPPR2, MYL11, WHRN, CARHSP1, APOC1, UBB, EMC3,
TAPBP, TPP1, PLEKHG6, TCF25, CLUHP3, LRRC15, MPHOSPH8, IFIT3, CCR2, MAP3K9, AI267546, MIER2, CEP63, COPS2, GADD45B, SEMA4C, FOXN3-AS2, MOSPD1, MR1, OR1F2P, HBQ1, HSD11B2, BDKRB1, THAP3, TMEM135,
NGB, CAPN3, ABCC5, STEAP3, KLRG1, ALDH4A1, TRMO, ZNF12, MFSD1, GAD2, POMZP3, PIGP, EPB41, GALK1, PCMT1, CETN1, LAIR2, 217333_AT, RPL7, ABO, GIT2, GRHPR, NCR2, OPN3, 216650_AT,
FAM111A, TWF1, RRAD, CNNM3, NEK9, WFDC1, GORASP1, CNOT2, CSRP1, PPP1R15A, FUT6, 220711_AT, ZNF408, SCRN3, ADRA1A, GHRHR, PDLIM4, ITGB3BP, INTS8, MRPS12, BFSP2, MPST, JUP, RPS27A, GUCA1A,
S100A1, CASP7, PLOD3, CBL, KBTBD4, RHPN1-AS1, PLAG1, PRSS3, RAD23B, HDLBP, GCNT1P1, SEC14L3, KYAT1, SRY, NKTR, ZNF611, CYP27A1, SCAPER, DNAI2, LAMP2, PTPRM, TRNAU1AP, RASA1, VPS26A, ATM,
ZMYM3, SPRR1B, HTRA2, PAFAH1B1, CD84, LMBRD1, UGT1A3, CDKN1C, DPT, HOXC10, CYP2A7P1, CTDSP2, SLK, TOB2, CORO2B, ATP1B3, SEC24C, PNISR, DGKI, CAPN1, AQP4, PDCD4, DBNDD1, PRKAR2B, TCF7L2,
NID2, GOLGA2P5, SPRING1, SIRT5, NELL1, SEPHS1, HBEGF, CDKN2A, WBP1L, PPP2R3C, 208347_AT, APOBEC3F, RAB21, AIMP2, AI582773, HUS1, TRAPPC2B, ENTREP2, PPP1R7, CROCCP3, LMCD1, SSPN, MYLK, TAX1BP3, PDE4D,
BBS10, PBX2, POT1, ADD2, CEACAM7, TCL6, FAM234B, KIAA0513, ENOSF1, LAMTOR3, SYT12, DLST, ZFTRAF1, ATXN7L1, MLXIP, CCN3, SLC22A8, TMEM267, AU158442, EIF2AK1, NAAA, ETS1, GSTM4, IQSEC3, CHMP3,
CD209, OPCML, LETMD1, YWHAQ, FOXE3, 216414_AT, ZNF528, DMTN, YIPF6, COPB2, NFYA, USF2, ATP2C1, MINDY1, NDUFA6, CRYZL1, CTNNAL1, AHSP, LCMT2, AF052091, GNPTAB, TSPAN7, AL390157, ITGAX, ABHD5,
SLC4A3, SPANXB1, CACNA1H, GRAMD1B, SDC2, RAB40AL, VLDLR, HLA-DOA, ZZZ3, CCNG1, GINS1, HTATIP2, LOC100510525, SPOP, FOXA2, PEX19, CREB1, MGST3, TMEM204, CYAT1, CXCL12, SPG7, EMP2, ARID3A, HRG,
ALDH5A1, AKAP8L, FBXO28, TNFRSF25, SLC22A13, MID1, CASP10, CLK3, HIKESHI, PDK2, STAT2, IL11RA, ELOVL1, TAF5L, CDKN1B, SELPLG, PLEKHM2, C1S, RALGAPA1, GALNT2, AA447740, MXRA7, SIRPA, CRYBA1, WIPF1,
CTDSPL, AVPR1B, MICAL2, RBM14, SUOX, MRTFA, EPOR, KLF10, CS, CES3, GSDME, PAX8, NDRG3, PCSK7, C2CD5, DLG3, CYP4F2, LRRC41, DNPEP, AF052172, PPIL6, ZNF189, GOSR2, CA12, NPL,
PHF24, JAM3, ARL4C, KCNA3, GON4L, PPT1, 216075_AT, UBQLN2, TXN2, AF007137, CSNK2A2, ACO2, MYL5, TEX261, HSD17B11, IFIT2, RELN, SLC25A46, PGGHG, TMEM14B, C1GALT1, SNHG14, HIPK3, CNNM2, SIGLEC6,
SMC4, AF103574, PIGC, BMP8B, SEMA4G, FBXO34, SEPTIN8, RPL22, ENPP1, SULT2A1, MFSD11, C1R, HDAC6, PLA2G6, LARP1, C8B, LMF1, AGFG1, DOP1B, MAGED2, HEG1, TGFA, PIGN, CHCHD7, ADCY10,
PIK3R3, SPTA1, DLC1, ISYNA1, PLCD1, PIP4K2B, ATRAID, OPN1SW, MATR3, SNX1, PTPMT1, IRF2, 216225_AT, NAGK, B4GALT1, H2AC8, AKAP1, GATA1, GOLGA7, EPM2AIP1, NLRX1, ZNF83, CSHL1, LOC100507009, MPG,
SHB, KLK13, COMMD8, RAB11FIP3, ZNF207, B4GALT5, PNLIPRP1, GABARAP, MYO18A, NAP1L4, MKNK1, NCSTN, A1CF, EPHB6, NONO, CHMP1B, BC006164, ZNF205, ENG, CDC16, MELTF, NOD1, SUGP1, NDOR1, CYTH1,
MTERF3, VPS52, ACACA, MST1L, PLD3, FAM8A1, TFRC, TRPC1, CAMKMT, LINC03124, PKP1, NPLOC4, PRPSAP1, KCNC1, SRP72, CHSY1, TFPI, ALLC, LOC730227, HPF1, RAB5B, CNP, PALB2, ANKRD17, ARRB2,
VMA12, FGFR1, EFNA1, LMAN2L, JOSD1, AQP5, MPHOSPH9, ATRN, ABCF2, CHRM5, NOX1, ULK2, DCHS1, TAF2, PRKAA1, GPNMB, GOLGA1, LTBP4, LIMD1, DENND6B, PRDM14, CMAHP, ARL6IP5, PPOX, ZNF277,
RABAC1, IP6K1, SPDEF, ATP6V0D1, AL050136, TOP3B, RPL3L, PFDN5, HPSE2, CTSZ, THG1L, GNG13, TREM1, STEEP1, DYRK3, TIMP4, T90013, PPP2R2D, TEFM, LOC81691, SLC28A2, SQOR, SEC63, PPP1R1A, IDH3G,
PRAMEF2, DCTN3, GAB1, VAMP3, UGT1A9, LMF2, RPL18AP3, SLITRK3, GPX2, DRC4, MAP2K5, TFF1, VANGL1, SELE, DCN, RNF122, RIT2, CRADD, DHRS4L2, BICD1, PALS1, NR2C2, ZFPM2, LRRC23, CBY1,
BCAN, DOK2, ACADM, SYT13, SLC25A38, IGFBP5, SMIM8, MAPK7, TRIM25, SLC6A9, ANKRD10, MAU2, AKAP3, SRD5A1, GYG2, IFT20, CERT1, RCOR3, ASCL1, CYP3A5, CAPN7, TSC1, NCAM2, NPEPPS, AKAP9,
DHFR, QTMAN, LONP2, BTG1, NSD2, ACTR5, PNMT, TTI1, PHF3, TMEM120B, CLDN18, SPMAP2, SNTB2, SLC33A1, TAF6L, MAPRE2, SYPL1, OR1E2, RPL5, ZKSCAN1, SH3GLB1, STRA6, MTHFSD, KLF15, LILRA2,
GPATCH1, SZT2, DUX1, VPREB3, SLC24A3, NAPA, APOM, RBM4B, DLX4, KIR2DL5A, WDFY3, PAPSS2, TCF12, LARGE1, MICAL3, HNF1B, BSDC1, ZZEF1, CYB5A, ARRB1, CNPY2, CA5B, ABHD3, UQCR11, CCDC88C,
LOC727787, GLOD4, GLRX5, OSTM1, R3HCC1, L1CAM, CLTB, YY1AP1, PAAF1, COBL, NRTN, HAND1, ZNF93, ZSCAN31, RTN4, GTF2F1, PNPLA4, RNF39, REST, CREG1, GABPB1, GTF3C3, SH3BGRL, VTN, RUNX1,
SRRM2, TCEAL9, TTC17, EIPR1, CDT1, TRPM1, SH3GL2, CFAP410, ELAC2, FGFBP1, PTK2, ACP1, HDAC5, ZC3HAV1, HCFC1R1, 208301_AT, CACFD1, ST6GALNAC4, TBL2, TMEM164, DDX25, RFC4, FTCD, SUN1, HYAL4,
CTAG2, NSG1, MAN2A2, NPY6RP, CFI, DNAJC4, MED12, PRSS8, FNBP4, PPP4R3A, AK024553, PTPRU, VIL1, CANT1, MICU2, DOLPP1, CIDEB, FYN, PLEKHF2, PDPR, NME3, ST3GAL5, PRR4, HCG2P7, MAK,
PARVB, PRPSAP2, C3orf18, 220701_AT, ACACB, STAM, CLSTN3, EFCAB11, NDUFB5, TCIRG1, GALNT10, GYPE, DAZ4, PSD3, GOLGA4, HCRT, PLCB1, TNXB, MED24, HOXD9, MCM3AP-AS1, SOX9, SH2D4A, CIAO3, GCGR,
SUPT6H, CLTC, LOC100287076, MAP2K3, CNOT8, COPS6, DYNLRB1, PAFAH2, AF127481, ARHGEF18, A2M, PHC1, COBLL1, TREML2, CBX7, GPR52, SIGLEC9, POLDIP3, PECR, CALCOCO1, OGG1, SLC7A8, C2orf68, EOLA2-DT, SNX4,
NIT1, HNRNPA1P10, PLPBP, RNF167, SNX27, RBPMS, GFPT2, CAPNS1, CC2D1A, SNHG32, LPAR1, SLC1A7, CCS, DHX38, IL27RA, LRBA, VPS39, WTAP, RPL18, KRT31, BACH1, KCNJ3, LOXL1, CCND3, PBX3,
IGKV3-20, BICRAL, LIN7A, APH1A, ANKMY2, GMPR2, USP24, AK025352, SLC37A4, WSB2, AKR1C1, FZR1, PDE4B, HTR7P1, MYCBP, CDSN, SSX7, PEX6, SIRT3, PDGFRA, AU146050, MOCS2, OR2F1, TSLIG2, SNX2,
SNED1, RUSF1, SHPK, AK026856, MFHAS1, ARHGAP6, RAB6B, CDHR1, IVD, U00956, ABCB6, CHCHD3, SLC9A1, PGAP6, FAM193A, CNTNAP1, HOXC11, SH3YL1, SCGB2A1, TRIO, CYP3A4, TMEM165, GGNBP2, BLTP1, RFK,
RBMX2, SLC11A2, NAA60, RCL1, FBXO9, KIF1A, ACTN1, CUL9, CCL16, RPS9, CRK, ARMCX3, CTSF, CYP2C9, SNX3, ALK, MMP2, TTC3, NR2F1, STK11, STAG3L1, UBE4B, DPEP2, IL1RN, CDH16,
POU3F1, RANBP10, TPGS2, EPRS1, RBM38, LOC100287927, DSCR4, SCAF11, NDUFS4, SLC25A20, ACVRL1, TANC2, APEX2, UPK2, MARK4, LPO, RGN, HPRT1, GYS1, PRKRIP1, HMHB1, FLCN, IFNAR1, CELF1, AW974910,
RNFT1, DKFZP434C153, UPK3A, NPAT, CSTA, IL5RA, AZIN1, DGCR8, TRIM17, SEC31B, PLA2G4B, MFF, LY6D, ANXA4, MAPK1IP1L, VEGFD, SCMH1, ATP5MC2, BBS1, FCGR3B, ITGB1BP1, A4GNT, SLTM, COL6A1, DCAF11,
RHCE, SLC25A6, CHRNA3, CLIP4, RBM23, ASTN1, TUG1, KYNU, ATG14, FOXC2, CAMKK2, HTT, RNF2, DMD, COX5B, TINF2, GOLIM4, ARHGEF38, SFTPD, BTD, PHYH, TMEM106C, FIG4, ABITRAM, SEC31A,
GIPR, KPNA4, IGLV1-40, HFE, ZNF573, MTOR, IL23A, PIGV, BSPRY, TECPR2, SUMO3, LAMA4, C19orf73, DNA2, ATXN7L3B, SLC17A3, C2orf42, ZBTB7A, HIPK1, HOXA2, TRH, NIPSNAP2, HYAL1, AK021633, FAM114A1,
BCAM, CYP4A11, NXPE4, ABCB7, ENDOD1, POLR2J2, KLHL35, STK17A, CORO1B, FOXO1, DPYSL2, RPS3A, TM9SF3, ZBED1, ATXN7, TRIB2, GOLPH3L, VENTX, BRD1, UBL4A, ZNF318, ACVR1B, LOC92249, PLEC, ING4,
UBA3, AVPI1, ERBB2, SPATA20, FBXO7, FGFR3, INHBC, ELL2, LHPP, RNF146, 220452_X_AT, KCNS1, ARHGAP28, IDH2, NFKB1, C3, AHCYL2, HTR1E, PLAGL2, GRIP2, DRC9, SIN3B, CEND1, CA4, BAZ2B,
ALG13, SPAG6, GTF2IRD1, PTPN21, SP100, TUBB1, ITM2B, LYRM2, INPPL1, LUZP4, ANKRD26, OSGEPL1, ARF4, NCDN, AP3S1, BRCC3, GAS7, CHMP4A, CHKA, RAB7A, CDS2, KCNAB1, PHF11, COMMD4, NRF1,
SCP2, GSTK1, TDG, AK026947, PPP2R5C, NAGPA, AK026465, ZC3H3, TBCC, RGS5, GLB1, CREB3L2, TBXAS1, KAT2B, BRF1, TADA3, HS1BP3, SDHC, SMAD1, NSF, FTH1P5, SUPT3H, AKT2, PFKFB4, ANO10,
PLXDC1, WNT6, PCNT, RASA4CP, KMT5B, ERI2, PDE6G, NPBWR2, CTIF, 214110_S_AT, CES2, BPHL, WIPF2, MEGF6, ZNF280A, ANKLE2, MCOLN1, KIF1B, ZNF227, ZNF764, DKFZP434A062, MYL10, PSMB8, SLF2, STAT1,
CYBC1, MAST3, RPS4XP6, OR2B6, FRMD4A, PTPRF, CACNG4, TMEM187, TTC23, MFN1, CTNS, LOC100506123, LZTS1, PRKX, PGLS, COX11, YTHDF3, SERPINF1, S83374, RB1CC1, ZFAND1, SOX3, GP9, SMAP1, PBLD,
SLC67A1, MON2, HERC6, VWA8, CD3E, CAVIN3, FZD2, DHRS9, STOML1, ITFG2, CELP, TGFBI, GNLY, AK1, MRPL35, IQCE, DYRK1B, PABPN1, DCSTAMP, GM2A, AQP2, TUBA1A, ZNF345, FOXO3, LAMP1,
SLBP, SEC62, RAP2A, FTH1, FST, TH, PPP3CB, DTX4, WIPI2, PI15, NUDT11, NUDT13, KRT33A, GNA13, WAC, AIDA, RHOT1, FRZB, WDR5B, SLCO2B1, SLC16A3, RRP15, ARHGAP26, RIC8A, FILIP1L,
ARPP21, PIN4, TUFT1, H2BC21, PMS2P4, ABHD6, CCR10, TASOR, BRD8, FGD6, SLC25A21, CETP, LAIR1, 220377_AT, SMG7-AS1, MGLL, TACR3, CASR, BNIP3L, WAPL, PLS1, S73614, ATG4A, PLAUR, RAB3IL1,
X93006, CTCF, TMEM8B, MACROH2A1, UBR4, ULK4, MARCKSL1, CNTLN, TRAF6, INPP5K, IGK, CHRND, UTS2, RRBP1, P2RX6, DUSP3, TEKT2, LBX1, NLRP2, KLF5, SPIN2B, CHST2, TMPRSS2, CXCL11, MRS2,
NINJ2, BMP7, BCR, RPS27L, LGALS14, CCT2, HNRNPA1, TZMP1, RPS7, VAMP5, ARSD, ZMYM5, PPP1R12B, TRA2A, SIGLEC5, ADARB1, TAC3, H3C4, CSH2, RPA1, ADAM12, MARF1, DNM2, PPIP5K2, OGA,
TNR, LINC01963, DELE1, GNS, SDHAF1, DET1, PHF10, DYM, GPRASP3, SSBP3, SYNRG, LIPC, RPL31, CERS2, PPP1R2, HEATR6, COL6A2, IRF7, ASB9, AL049268, LASP1, GSTP1, RABIF, SNRNP25, TUBB6,
PRO2964, ZFYVE26, ZBTB40, LPCAT3, THOC7, SRI, HAUS5, CLDN16, AKR7A3, CCDC6, DST, ARPC3, NOL3, H2BC5, CSTB, FAM168A, CDK4, ILF3, ZNF675, PALLD, STAT5B, MEAK7, IPO13, CHRM2, ABCA5,
SULT1A4, BLOC1S1, CRYAB, USP14, COL18A1, SLCO1A2, XK, DIP2C, ZFYVE9, LOC100293561, PRR5, TRIM31, HIC2, TSPAN14, D16471, TMEM9B, SEMA7A, CSDE1, ECI1, ZDHHC17, NUP214, RHBDL1, RBM41, NPAP1, TARDBP,
MTM1, ALOX5, ERP44, TRAV12-2, RNF186, MRPL9, ATP8A2, TUSC2, SESN1, GRN, EXOC3, CLXN, VPS8, TM4SF4, GABRB2, RPL29, H2BC8, SLC13A2, ZNF22, AKAP8, IMPG2, UBE3B, EHMT2, MAN2B1, DCTN1,
CNGA1, GLDC, MAPKAPK5-AS1, NYX, PPM1A, CDK2, CLOCK, ASGR2, DYNC1LI2, NSG2, SLC12A6, NFATC1, LSS, LOC100507619, RHOD, 207960_AT, ARHGAP5, ALOX12P2, AAAS, SH3GLB2, ADCK2, DYNLL1, RDX, TSPAN13, MARK3,
TTC31, ZNF587, KCNE2, AK022363, OGDHL, GPLD1, BTN2A3P, EIF4EBP2, EIF1B, IFI27, TRO, WWOX, PPP1R13L, NDST1, ARL1, SLC4A4, CD93, PRKG2, TGM2, RAB11FIP2, SHISAL1, GCM1, CALCRL, CLIC2, BRCA2,
SRSF11, GCHFR, DCAF1, POU2F1, AGPAT4, CDK5RAP3, RNF208, VPS45, RRAGD, P3H2, 216597_AT, TRIM2, NR2F6, RGS2, ERCC4, GJD2, ASB7, ALDH1A1, SEMA4A, INTS3, TRAPPC12, SUPT5H, TMEM151B, HLTF, MYBPC3,
SEC22B, GCAT, MAGT1, PAN2, IL11, DENND2D, RABGAP1L, PRPF39, SSX3, TESC, ZWINT, GH2, AK025114, DECR2, 220375_S_AT, STAB1, PPP6R2, BMP15, RGS10, 217688_AT, POLB, FAM114A2, MTERF4, OS9, SERPINI1,
CEACAM6, PGF, L48784, 216806_AT, WNT1, SLC25A37, EGFR, DNM1, FRYL, SLC5A2, DLGAP1, LYST, AW969655, FLJ23519, MTNAP1, MAP3K13, SREBF2, COL17A1, TRIM10, MEF2A, MEGF8, COL11A2, DVL2, TNNT1, SLC12A7,
ZNF211, RHOBTB3, MST1, ACE, BMI1, FBLN1, ELMO3, ALDH3A2, SH2B1, CA5A, OR1A2, CD177, DDX17, IGHMBP2, SNW1, CYBRD1, TDRD12, BTBD2, ZW10, HINFP, SGCD, SLC35D1, RNF19B, APOBEC2, EPS8L2,
RAB4A, DMAC2, ASB8, FN3K, LDAH, DRAM1, UST, UBAP2L, XCL1, TYRO3, 217703_X_AT, TBX1, H4C5, PRDM10, PMF1, RPL13AP5, WHR1, TCFL5, LST1, DNAJC6, SIM2, ZNF780A, ENTPD5, GAPVD1, PDPK1,
LYRM9, KRAS, LOC100291393, NNAT, CEP68, ZNF133, CFAP74, CELA3A, PFDN4, SLC26A6, SLC4A1, UBTF, HAPLN2, 220033_AT, MKS1, ATP6V0E2, CBLC, ANKRD27, TSKU, CLK4, ONECUT2, ADORA1, USP48, DDHD2, TAF9,
KLHL3, ZNF638, RPRD2, 221105_AT, C11orf21, ADD1, ERP29, MARCHF3, GPR4, MPPE1, SLC9A7, QKI, DNAAF1, LIPE, LOC100093631, CYP2J2, ICA1, NPTX2, SLC66A2, FGF17, SLC12A3, TRAC, PSMC2, MAPK13, UNC13B,
ALDOB, PGAP3, DNAAF11, CLDN9, LOC728825, SP140L, MYO7A, PPM1H, CYP3A43, HERC2P9, SIPA1L1, THRA, AP3D1, IL15RA, ADCYAP1R1, APLNR, ZBED8, NFYC, DERA, ARMCX6, AK000834, XIST, HMG20B, BRDT, RCBTB1,
ASNSD1, ZER1, MRTFB, CAMK2G, EEIG1, PGM3, AP3S2, CSNK1D, TKTL1, ARFGEF2, FAM117A, 221589_S_AT, TNP2, AL117546, PCM1, RAD9A, PPARA, SLC2A4RG, RUBCN, MMP26, RTCA, SNX29, FAM3A, 78047_S_AT, CPB2,
ZNF222, MED13, OR7E156P, VPS9D1, PLCB4, MSANTD2, MRFAP1L1, CLASP1, KAT7, FASTK, TRIM68, CPA2, HPGD, SPHK1, PART1, CNOT4, MARCHF8, HMX1, FOXF2, CAV3, MYBPC1, GALNT14, KMT5A, TERF2, SCFD1
